Organism: Homo sapiens
Source: Harmonizome dataset LINCS L1000 CMAP Signatures of Differentially Expressed Genes for Small Molecules
Set type: small molecule perturbation
Association: gene-small molecule associations by differential expression of gene following small molecule perturbation
Measurement: gene expression by L1000 assay

Increased expression (65):
RPL10 MCL1 TMEM158 ANXA3 CNPY3 MT1G SMAD3 ID3 MME ARF1 USP6NL ZFP36 SH3GLB1 CCN1 VEGFA NPIPB3 KLF6 MT1M MAFF RUBCNL IGHM CELF2 FOSL1 F2RL1 CHI3L1
CRABP1 CXCL14 IER3 FOSL2 CD55 SELENBP1 MT1F RGCC MT1H EFEMP1 GEM EIF5A 1060P11.3 RGS10 EMP1 THBD SLC38A1 EGR1 ATF3 SOD2 MT1X AQP3 POSTN SERPINE1 ID1
CD9 CRABP2 CADM1 MT1E HERPUD1 PDLIM4 CHIC2 C1orf54 NR4A2 CRIP2 SLC35A3 BMP2 ERLIN2 MAP2K3 NR4A1

Decreased expression (53):
ABCB6, ADARB1, AGR2, ALDH1A1, CALML4, CAST, CCNA1, CCNF, CIAPIN1, CPA3, CTSZ, DKK1, DLK1, DMD, DNAJC12, F13A1, FGFR3, FHL1, GALNT11, GAS2L1, GRIA2, GUCY1B1, HEXIM1, HSPA1A, HSPA8,
IFIT1, IL17RB, ITM2A, KAZN, LGALS1, LTF, MAP3K5, MAP7, MSH6, MUC5B, NACC2, NME4, NMT1, PDZK1, PLK1, PPM1H, PTP4A2, RAB26, RHOBTB3, SERPINA1, SERPINB5, SLC27A2, SLC39A8, SRC, TCN1,
TFAP2A, TNIK, TPSAB1

Set: BRD-K53461563_-666_HEPG2_6.0_h_10.0_um
